Organism: Homo sapiens
Source: Enrichr library RNAseq Automatic GEO Signatures Human
Set type: genes differentially expressed between conditions of a GEO RNA-seq study

Up-regulated or higher (250):
SEL1L3, PHTF2, ARL4C, ARL17A, RPL13P12, PBXIP1, IGLC2, DAPP1, ANKRD44, IGLV9-49, LCN10, ZNF667, CD96, IGHV4-55, HLA-DQA2, IL3RA, RP11-577H5.5, CRYBG3, HOXB2, ZNF439, DLEU1, IL15, P2RX5, MT-ATP8, IGHV3-7,
FADS2, ACTG1P20, SLC2A14, RP11-140L24.4, IGLV3-21, TLE5, BCL11A, RNASET2, RP11-423H2.1, GLYATL1B, SH3TC1, PPM1J, NOMO3, DSP, SPSB1, IGHV1-69, VSIR, GYPC, TOR1B, CLMN, EIF5A, BCL7A, PTK2B, PNRC1, AVP,
STOX1, CRELD2, BMP6, SCN3A, XYLT2, C16orf54, NEDD9, MTUS1, RAMP1, BORCS7, GPX1, RCSD1, HSD17B7, XAB2, MARCHF1, LRRIQ3, AMFR, IGLV2-14, PLAC8, IGLV1-40, PCSK7, CTC-435M10.3, DYRK2, IGHV1-2, DEGS2,
SSBP2, CH17-212P11.4, PECAM1, NAMPTP1, HMBOX1, IGHV1-46, CCN2, ANKRD20A11P, FRY, TUBB, UBE2J1, INKA1, ARHGAP24, EAF2, ITM2B, CD79B, SRSF5, KB-226F1.4, RP11-514P8.6, MT-ATP6, MAP7D3, HLA-C, CH17-224D4.2, LARGE2, ZNF738,
IGLV3-10, GSTT1, CALHM2, BATF2, H4C15, YPEL1, POLR2J3, CCDC50, FADS1, QRSL1, SYT17, HLA-A, RMI2, SORD2P, ADORA2B, BEND5, TP53INP1, SAR1A, PDE4DIP, MOB3B, ACAP1, HLA-DRB8, TMEM38A, EEF1GP1, FBP1,
GRB2, IGLV10-54, EHD3, COL9A3, AKAP11, SAMD12, MT-ND4, APBB1IP, PPM1K, RFX7, CH17-212P11.5, AASS, PRKCB, DIPK1B, KIAA1143, EHMT1, ERAP1, KANK2, IGHV3-21, TLK1, HLA-B, IGHV2-70, LDAF1, ALOX5, MYBL2,
TUBA4A, SLC7A7, AC007325.4, ARL17B, MINPP1, IGLV3-9, IGLV2-8, IGLV3-1, APOL2, CNOT9, LRRC37A, RP11-371A22.1, SYNE2, UBA7, H1-3, FLI1, SNX10, TAP2, NBDY, LDHC, F13A1, RNF144B, IGHV1-69-2, CARD11, MINDY2,
HLA-DRB6, TUBB4A, IGLV2-5, TC2N, DMD, ANKMY2, ZNF835, MYO5C, F8A3, ARL4D, ESS2, NT5E, PAIP2B, FAAH2, ABCG1, SLC44A5, CLCN3, NAV2, RUBCNL, CSGALNACT1, MGMT, HCG4P5, FUT7, SELL, ZC3HAV1,
RHEX, MT-CO2, ZBED2, CTSF, PSEN2, KLHL3, CH507-9B2.5, MTATP6P1, TSPAN3, ANTKMT, NUTF2, PLXND1, IGHV2-26, JCHAIN, MRPS31, TXNDC5, ZNF253, IL11RA, SLC12A7, OR2A20P, SLC30A4, APOL3, ABCA1, GPR155, KRT18,
ARHGAP30, IGHV4-39, MEF2C, IGHV3-13, RIPOR2, GNG11, YEATS4, IGLV1-51, EIF3CL, ITM2C, HLA-DRB3, TEX264, IGHV3-66, TMT1A, NSFP1, SNAP29, MSH3, ZDHHC19, DHRS1, BANK1, SORL1, IGHV4-61, ARL11, CTD-2007N20.1, NIPSNAP3A

Down-regulated or lower (250):
CXCL8, SDHAP2, WASH3P, CD9, CNTNAP2, IL9R, GPCPD1, REEP3, PPP2R3C, ARHGAP31, LCP2, CD247, ANXA1, FN3KRP, PRKD1, PHGDH, FCRL5, SMAD6, RP11-619A10.1, SNRNP25, LRIG1, IL32, CAPN2, PPFIBP2, NPC2,
TYW1B, RP11-667F9.1, NAMPT, FCRL3, CD2, TRAPPC5, NAAA, LCN8, E2F3, ZNF222, PI4KAP1, HBA2, CCR1, TENT4A, IFITM3, HSP90AB2P, SMG1P5, PRF1, CLCN4, IGHV3-33, CD3E, PRDM8, LMNA, SPATA18, SH3BP5,
ZNF100, LLGL2, CLEC5A, EOMES, CPNE2, AIMP2, VPS28, B3GLCT, DDI2, PUS7, IRS2, GDF7, PLA2G7, SLC7A5, ARRDC2, NIBAN1, CCZ1B, MANEA, CAPG, PYCR1, GOT2P3, PHLDA2, SERPINB2, CEBPB, LPXN,
IL6R, TXNDC16, DNAAF5, AC233755.1, AP3D1, SMIM10, NFKB1, COL6A2, IGHV3-48, BHLHE41, YARS1, DUSP10, CD14, NIBAN2, LDLR, PHLDA1, NKG7, CD8A, CXCL5, TBC1D2B, NIPAL4, IGLV5-37, NQO2, SREBF1, SERPINE2,
SLC17A9, EGR2, TIFA, TRIB3, GTF2H2B, TGIF1, ZBTB42, PLD6, LDAH, HEG1, DDIT4, OSGIN1, XXBAC-BPG248L24.12, UBASH3B, FABP5, CD3D, AC241377.1, GM2A, HBA1, JAM2, RRP7A, SLC7A11, SERF1A, IGHV4-31, TRAF1,
BET1L, CLTA, MTHFD2, HLA-DRB4, PLK3, EML2, TNIP1, BEND3P1, PSPHP1, FOSL1, GPS2P1, SPRN, CD3G, GGA3, IGHV3-64, OSGIN2, TALDO1, SRSF3, EIF3FP3, RP11-680G24.4, SRD5A3, IL6, A4GALT, BCAR3, AC107982.4,
DDX39A, CDC42BPA, RNF24, PLPP5, VSIG10L, MMP17, GLUL, ANPEP, CD69, KCNQ5, MTCO3P22, CST7, F8A1, HEATR5B, GIMAP4, ZNF132, TRBC1, CECR7, KLHL21, FGFR1, SLC16A13, MIX23, GNLY, PLA2G4C, NFKBID,
LIMS3, NEURL2, HNRNPDL, NET1, RGPD2, ADM, RP11-849F2.7, ZMYND11, LINC00680, CCND2, GIMAP5, IRF4, HMOX1, NBPF26, RP11-43F13.1, MTCO1P12, RGCC, SMN2, KLF10, AP3M2, ERAP2, NBPF13P, RGPD5, NEK3, PXDC1,
SNCA, HBB, SETD9, CD8B, XBP1, GLB1L, CSTB, PIPOX, ARMCX1, ABRACL, GSTM4, SLC1A5, AC104057.1, NT5C3AP1, CYP27A1, GATD3, MTHFS, RDX, CCL5, LARS1, HLA-DRB5, SRGN, DENND2B, INSIG1, PWP2,
SH3BP5L, MREG, DPY19L1P1, NXPH4, RGPD1, RGS1, APBB2, ULK4, BCAT1, SLC3A2, ADRB2, MMP7, GARS1, MTND4P12, STRN3, LA16C-306E5.2, IGLV3-16, LMO7, MTHFD1L, GZMB, POMP, PCK2, PITRM1, TGFBR3, PTGR3

Gene list: Galectin-9 Bridges Endothelium Programming GSE160678 1
Study: GSE160678
